CPC014 PC3 24H-BRD-K05104363-10.0
Homo sapiens, Enrichr library LINCS L1000 Chem Pert

Set type: genes differentially expressed after treatment with a drug or compound
Resource: https://clue.io/

Up-regulated or higher (65):
LEPR, CAPN9, CD81, ID4, IFT74, PRR14, PLS1, CMPK1, GRK6, PRELP, NR3C1, ARF6, DRD1, KCNQ2, UGT8, DCAF11, ANKRD12, KAT2B, ATXN2L, OR2B2, ATP6V0A1, PVR, APOE, PTK2B, CACYBP,
AKIRIN2-AS1, CYP1A2, AGRN, TCP11L1, CLDN7, PVALB, CCDC106, ATP2C1, CA4, FZD9, HNRNPH3, ARHGEF18, DIPK2B, PHGDH, ASMTL, HDAC6, CCDC144A, P2RY2, GTPBP8, TCF20, BCL6, ALPG, H2BC8, POGLUT2, IDH2,
KIF18B, DLEC1, CEP85, ALOX5AP, KDM4A, ARHGAP19, IPO7, CORO1A, CMAS, DICER1, BAX, BEX4, CPNE3, AKAP10, ATF1

Down-regulated or lower (20):
C2CD2 CRB1 DNTTIP2 DSN1 EED EIF4EBP1 FBN1 FBXW7 FERMT2 FGFR1 GDI2 GRN HTR3A IFNA2 JMJD6 MMP2 OXCT1 RPS6 S100A13 STAT5B
